AB-06-KB32_1uM
Homo sapiens, Harmonizome dataset NIBR DRUG-seq U2OS MoA Box Gene Expression Profiles

Dose=1uM (Novartis)

Set type: drug perturbation
Association: gene-drug perturbation associations by differential expression of gene following drug perturbation
Measurement: gene expression by RNA-seq

Increased expression (11):
- TIMM8B (translocase of inner mitochondrial membrane 8 homolog B)
- RPS18 (ribosomal protein S18)
- MYL6 (myosin light chain 6)
- RPLP2 (ribosomal protein lateral stalk subunit P2)
- RPL18A (ribosomal protein L18a)
- MYL2 (myosin light chain 2)
- RPS16 (ribosomal protein S16)
- RPS29 (ribosomal protein S29)
- RPS15 (ribosomal protein S15)
- RPS21 (ribosomal protein S21)
- RPL36A-HNRNPH2 (RPL36A-HNRNPH2 readthrough)

Decreased expression (6):
- ABI2 (abl interactor 2)
- PXDC1 (PX domain containing 1)
- CRLS1 (cardiolipin synthase 1)
- RTL8A (retrotransposon Gag like 8A)
- SART3 (spliceosome associated factor 3, U4/U6 recycling protein)
- NFKBIB (NFKB inhibitor beta)
